Organism: Homo sapiens
Source: Enrichr library LINCS L1000 Chem Pert
Set type: genes differentially expressed after treatment with a drug or compound
Resource: https://clue.io/

Up-regulated or higher (88):
- LGR4 (leucine rich repeat containing G protein-coupled receptor 4)
- MEIS1 (Meis homeobox 1)
- SPRY1 (sprouty RTK signaling antagonist 1)
- AGR2 (anterior gradient 2, protein disulphide isomerase family member)
- TSPAN13 (tetraspanin 13)
- FZD6 (frizzled class receptor 6)
- KLK11 (kallikrein related peptidase 11)
- KRT20 (keratin 20)
- BAALC (BAALC binder of MAP3K1 and KLF4)
- COQ8A (coenzyme Q8A)
- TENT5A (terminal nucleotidyltransferase 5A)
- SLC4A4 (solute carrier family 4 member 4)
- CCNG2 (cyclin G2)
- PTN (pleiotrophin)
- DAB2 (DAB adaptor protein 2)
- SRC (SRC proto-oncogene, non-receptor tyrosine kinase)
- LRIG1 (leucine rich repeats and immunoglobulin like domains 1)
- ACTA2 (actin alpha 2, smooth muscle)
- GPX2 (glutathione peroxidase 2)
- TPSB2 (tryptase beta 2)
- TXNIP (thioredoxin interacting protein)
- CLCA4 (chloride channel accessory 4)
- HEBP1 (heme binding protein 1)
- SELENOP (selenoprotein P)
- DYNLT3 (dynein light chain Tctex-type 3)
- TST (thiosulfate sulfurtransferase)
- GATA2 (GATA binding protein 2)
- PPP1R3C (protein phosphatase 1 regulatory subunit 3C)
- SLC39A4 (solute carrier family 39 member 4)
- CHIC2 (cysteine rich hydrophobic domain 2)
- VCAN (versican)
- AXIN1 (axin 1)
- IGFBP2 (insulin like growth factor binding protein 2)
- MXI1 (MAX interactor 1, dimerization protein)
- PAN2 (poly(A) specific ribonuclease subunit PAN2)
- PDGFRA (platelet derived growth factor receptor alpha)
- MBP (myelin basic protein)
- BASP1 (brain abundant membrane attached signal protein 1)
- FAS (Fas cell surface death receptor)
- BHLHE41 (basic helix-loop-helix family member e41)
- CSGALNACT1 (chondroitin sulfate N-acetylgalactosaminyltransferase 1)
- TUG1 (taurine up-regulated 1)
- SMARCA2 (SWI/SNF related BAF chromatin remodeling complex subunit ATPase 2)
- SEC22B (SEC22 homolog B, vesicle trafficking protein)
- GABBR2 (gamma-aminobutyric acid type B receptor subunit 2)
- APOD (apolipoprotein D)
- PLPP3 (phospholipid phosphatase 3)
- LYZ (lysozyme)
- NFIB (nuclear factor I B)
- CXCL14 (C-X-C motif chemokine ligand 14)
- AHR (aryl hydrocarbon receptor)
- BACE2 (beta-secretase 2)
- GCNT3 (glucosaminyl (N-acetyl) transferase 3, mucin type)
- CHPT1 (choline phosphotransferase 1)
- RNASE1 (ribonuclease A family member 1, pancreatic)
- PEG3 (paternally expressed 3)
- HSPB8 (heat shock protein family B (small) member 8)
- GAS1 (growth arrest specific 1)
- CST3 (cystatin C)
- FOXG1 (forkhead box G1)
- MYCBP2 (MYC binding protein 2)
- XIST (X inactive specific transcript)
- OLFM4 (olfactomedin 4)
- SPINK1 (serine peptidase inhibitor Kazal type 1)
- GPR37 (G protein-coupled receptor 37)
- SLC2A10 (solute carrier family 2 member 10)
- SEL1L3 (SEL1L family member 3)
- MAOA (monoamine oxidase A)
- TMEM97 (transmembrane protein 97)
- BTG1 (BTG anti-proliferation factor 1)
- ABCC3 (ATP binding cassette subfamily C member 3)
- S100P (S100 calcium binding protein P)
- PLA2G2A (phospholipase A2 group IIA)
- CDH11 (cadherin 11)
- GFAP (glial fibrillary acidic protein)
- SPATS2L (spermatogenesis associated serine rich 2 like)
- HLA-DQA1 (major histocompatibility complex, class II, DQ alpha 1)
- DEPTOR (DEP domain containing MTOR interacting protein)
- SLC38A1 (solute carrier family 38 member 1)
- ZBTB18 (zinc finger and BTB domain containing 18)
- KCTD5 (potassium channel tetramerization domain containing 5)
- MLPH (melanophilin)
- DUOX2 (dual oxidase 2)
- ETV1 (ETS variant transcription factor 1)
- TESC (tescalcin)
- PRDX2 (peroxiredoxin 2)
- HPGD (15-hydroxyprostaglandin dehydrogenase)
- APLP2 (amyloid beta precursor like protein 2)

Down-regulated or lower (45):
AGTR1, ALCAM, AXL, BPHL, BTG3, CACNA2D2, CARD10, CCND1, CEP57, DTL, ETS1, FOLR1, FTH1, GADD45B, GCH1, GGH, GSTO1, HMG20B, HPRT1, HSPA8, ID3, IFI16, IGFBP3, ITM2A, KLF6,
KRT17, L1CAM, LTF, MAPKAPK3, MMP9, PCLAF, PCNA, PHTF2, POLE2, PSMG1, RRM2, SERPINA1, SLC43A3, SPR, ST6GAL1, STAT3, STMN1, TUBB, TYMS, ZMYM2

Set: LJP007 PC3 24H-dasatinib-0.04
